Gene set: esophagus adenocarcinoma DOID-4914 human GSE1420 sample 644
Species: Homo sapiens
Database: Enrichr library Disease Perturbations from GEO
Study: GSE1420
Set type: genes differentially expressed in disease samples or models against controls
Resource: http://www.ncbi.nlm.nih.gov/geo/

Up-regulated or higher (322):
JTB, NME1, HLA-DRA, MUC5AC, SERPINA1, MXRA5, PTMAP5, HSPA5, NQO1, MYL12B, CD74, EIF3B, COL4A1, RPL34, TM4SF1, ATP1A1, CLDN18, BTN3A2, CSNK2B, TFF1, CD63, SSR2, LASP1, S100A6, DMBT1,
IGKC, DDX39A, PTP4A2, VCAN, PSMB3, ACTA1, COTL1, HLA-DRB1, TMEM258, GFPT1, CYAT1, LUM, HMGN3, LRRC59, LGALS1, FTL, NACA4P, TOMM6, LGALS4, TUBA1B, RPN1, RPN2, RPS27L, ANPEP, MORF4L2,
COL1A1, KRT8, IFITM1, IGLC7, BOLA2, POSTN, MAGED1, SERPINH1, ACTB, CDK4, LEFTY1, RPLP1, RPS3, HMGN2, LYZ, CYCS, MUC1, ATP1B1, TUBA1C, TRIB1, CEACAM5, IGFBP3, LAPTM4B, ADAR, PSME2,
LGALS3, CTSA, MISP, H3P6, TENT5A, PFN1, HLA-DRB5, KRT20, FXYD5, EIF4A1, HSPA1A, FHL2, SEPTIN9, SRI, RPL28, TMED10, PRR13, DSG2, CEBPB, APMAP, CTSK, CA2, LDHA, HEXB, NDRG1,
UBD, RAP1B, HSPD1, HNRNPA1P10, CHCHD2, TSPAN1, TMSB4X, PLS1, FDFT1, HDGF, RPL32, AOC1, IER3, CMTM6, KDELR2, CTSH, BOLA2B, CD24, C1R, HDAC1, PIP4K2C, SERPINA3, TSPAN8, EEF1G, VAPA,
CUTA, TSPAN13, HLA-C, RPL13, TGFBI, GSTO1, TMEM97, IGL, FOS, NUCLEOLIN, COL6A3, TFRC, TFF3, EPCAM, SPARC, SDCBP, S100A4, HLA-B, SSR4, GARS1, KRT19, ACTN4, ATP5MF, GTF3A, ATF3,
ASS1, IGHG1, ANXA10, CERS2, P4HB, HLA-DPB1, PPIA, REG1A, LSR, IGFBP7, FUCA1, HLA-DPA1, C3, LGALS3BP, IGK, PLA2G2A, BLOC1S5, TFF2, PARK7, CCL18, GOLM1, ARL6IP1, KRT6C, CALM2, MLPH,
GLRX, RHOC, GPRC5A, EIF3CL, PRR15L, HLA-G, TMC5, PTGES3, AGR2, HLA-DMA, CTSE, NNMT, PLAAT4, PRSS3P2, COL3A1, DDAH1, CCT2, A2M, SPINT2, KLF2, S100P, TAGLN2, EEF1A1P9, PTPRK, SYNGR2,
BUD23, SEC61G, RPS26, CLIC1, MARCKSL1, HLA-E, IL32, IGLL3P, NOMO2, HMGCS2, GPX2, B2M, ACTG1, PSMB4, RPL23A, PDIA6, RPS24, IER2, SOD3, UBA1, TESC, PRSS1, CD55, LIPF, RPS20,
C1S, CTSC, CFL1, OS9, CDH17, HMGB1, LAMA3, FSTL1, OLFM4, POMP, ISG15, ANXA2, BACE2, SLC39A14, RPL21, ATP5F1E, CEACAM6, CTSB, COL1A2, HLA-J, WFDC2, SEL1L3, TMEM176B, REG3A, ARPC1B,
MUC2, CXCL1, MUC13, PSMB9, DDIT3, SLC44A4, IFI27, HLA-A, PTBP1, IFI30, LCN2, RAB20, RNASET2, PPIB, AKR1C3, SPINK1, PTMA, TAPBP, HLA-F, LITAF, COL5A2, GCNT3, IFITM3, MDK, TNFRSF21,
FOSB, PSCA, SDC4, FCGBP, HSP90AB1, VOPP1, RPLP0, EEF1D, THBS2, RPL39, TM9SF2, IDH1, C4A, NDUFA1, CYBA, RPSA, RPS18, MMP2, KRT17, TPT1, TSC22D1, TSPAN3, HNRNPAB, KRT18, HSP90AA1,
PLOD3, IGLV1-44, SOX9, GREM1, RABAC1, BCAP31, TUBB, TAF10, TMEM176A, MMP7, TIMP1, PRSS2, PGC, EFNB2, PGA3, IFITM2, TMSB10, PDIA3, MMP1, ANXA5, ANXA4, LAMB3

Down-regulated or lower (278):
VPS4B, ADH5, PDLIM2, TIPARP, PLN, DSTN, TCEAL1, CD59, CORO1C, HSPA2, GPD1L, DSG3, SPRR3, PPP1R3C, RAB11A, RLIM, UQCRC2, KLK11, GSTA4, COX7B, ALDH9A1, CAST, AKR1C2, ALDH3B2, GLUL,
AQP3, RAB25, PITPNB, PABPC1, SPRR1A, LMOD1, SASH1, AQP1, COX7A1, TSPO, FLG, ZNF185, CCNI, MMADHC, RPL7A, VPS26A, S100A9, CCN2, KLK12, OAT, ILK, RPL13AP6, SERPINB1, HADHB, PPP1R12B,
TRIM16, RPL4, HOPX, ABLIM1, DYNLL1, MAOB, KRT6B, CLTB, LY6G6C, PCBP1, GPX3, CSDE1, AHNAK, QARS, PALLD, DHRS1, PPP1CB, DES, RPS5, PRKAR2B, NHERF1, CSRP1, KRT6A, ARPC2, GSN,
ZFAND5, PDLIM3, TMPRSS11E, GRN, HK1, CKB, NPTN, HSPB1, SYPL1, PBX1, RGS2, EMP1, RPS4Y1, CNBP, HIGD1A, PTGS1, DEFB4A, KRT15, KRT4, RND3, HEBP2, STON1, DAAM2, CRNN, AHNAK2,
HCAR3, SPARCL1, FHL1, RAP1A, ANXA1, LY6D, MXI1, COX8A, CRCT1, GIPC1, KRT13, PERP, FOXF2, TP53I3, YBX3, BAG3, FLNC, RPLP0P6, HSPB8, FERMT2, LYPD3, CHRDL1, PRUNE2, YPEL5, RTL8C,
CLIC3, HBA1, SVIL, TPD52L1, RPS25, CALM1, UGP2, CASQ2, CLCA4, FGFBP1, TGM1, SCEL, CITED2, ECM1, VAT1, SPRR2B, IVL, GPI, GAPDH, SPINK5, SNX3, KRT1, CCNG1, IMPA2, ATP5PF,
PDK4, TMPRSS11D, CALML3, CRISP3, TPM1, CAV1, EIF4A2, DSP, SLC38A2, RHCG, CLCA2, MAFB, RPL22, ST13, PDHB, BCHE, BTF3, NCOA4, UBE2E1, CRABP2, LAPTM4A, S100A2, MKNK2, KCNMB1, CST3,
BEX3, INPP5A, TALDO1, EEF2, RPL29, ATP5PD, ATP5PB, PCP4, PRELP, SEC31B, GNA15, ACTG2, COXFA4L2, CSTA, NAGK, LTA4H, KRT5, TRIM29, MYH11, TGM3, TPBG, LRP10, FAM162A, DHCR24, CSTB,
NFE2L2, ZNF750, MAL, UBE2G1, MXRA7, PLIN3, IL1RN, ALDH3A1, PKP3, AKR1B10, GYG1, TUBB6, MALL, CCNG2, KRT16, TSC22D3, ATP5F1A, SPRR1B, PGD, TECR, RNF11, EMP2, MT1X, NIBAN1, MYLK,
EIF3L, NACA, LGALS7B, RNH1, PKP1, UBC, PGAM1, SLC25A3, CNN1, FABP5, SERPINB2, S100A8, FAXDC2, PRDX6, RRAGA, ANXA8, SLURP1, EPHX3, RPL15, SERPINB3, POLR2J2, PLP2, PPL, VCL, VDAC2,
BTG2, ALDH2, SMTN, NDRG2, S100A14, KLK13, RPL18AP3, CTNNB1, FMO2, MYL9, SPRR2C, GJA1, LPP, TXNIP, SKP1, CAP2, CRYAB, S100A7, CRYBG1, RPL10A, ATF4, CD9, DCTN3, RPL17, KLK8,
GPM6A, RPL3, EEF1B2
